Organism: Homo sapiens
Source: CM4AI KOLF21J CRISPRi Gene Perturbation Atlas, Harmonizome

Up-regulated genes (233):
ABLIM3 ADAMTSL5 ADGRA1 AFF3 AKAP1 AKR1C2 AKR7A3 ALX1 AP1S3 APLN APOBEC3H ARMCX5-GPRASP2 ASGR2 ATF4 ATMIN ATP13A5 B3GNT9 BACC1 BBX BET1 BHLHA9 BST1 BTC BTG3 BTNL8
C11orf68 C1orf162 C8orf48 C9orf57 CA9 CAPN15 CBLN1 CCDC121 CCDC178 CCDC27 CCDC73 CCR3 CCR6 CCT2 CD22 CD300A CD3D CD5 CD79A CENPU CFAP65 CFP CHRNA1 CIMIP6 CLDN2
CLMN CMTM2 CNR2 CPNE5 CPO CRB1 CSK CSRP3 CST9L CSTL1 CXCL14 CYSLTR1 DAO DDX19A DNAAF1 DNAH8 DRD3 ECM1 EI24 EPPIN EPS8L2 ESYT2 EXTL1 FAM167A FAM209A
FAM90A24 FKBP1C FOLR1 FTH1 FYB2 GBP2 GJB1 GJD2 GMCL2 GNRH2 GON7 GPR137B GPR4 GPR68 GPR78 GYPC GYS2 H2BC10 H3C14 HELQ HHIPL2 HJV HLA-DRB5 HLF HOGA1
HPS1 HSD17B13 ICAM2 IFT20 IL33 ITM2B IZUMO1 KCTD9 KLHL1 KLHL36 KLK14 KRTAP10-7 LCN12 LEF1 LIM2 LIMS3 LMX1B LRRC37A3 LRRK2 LTB LYPD5 MC5R MEIOSIN MFAP5 MINDY4B
MS4A3 MTCH1 MTMR9 MTRF1L MUCL1 MYLK2 MYO5C MYOT NAA11 NDST4 NGB NHEJ1 NME3 NMT1 NPR2 NUTM2D OLFML1 OPRK1 OR9H1 OVOL3 OXT P2RX1 PABPN1 PGBDF PGLYRP4
PIK3C2G PLPP4 PMIS2 PNLIPRP1 PRDX1 PRKCD PSMB5 PSMD7 PTCHD1 PTP4A1 RAB24 RAP2C RASA4B RDH16 RGL4 RINL RPL13A RPL9 RPS13 RPS6 RSPH9 RSPO3 RTN3 S100A2 SAMD15
SERPINA11 SERPINB8 SF3A1 SGCG SH3RF3 SHPK SLC12A5 SLC17A6 SLC35G5 SLC39A13 SLC46A2 SLC6A3 SLX1A SMIM45 SMPD1 SNRPD3 SOWAHB SPATA25 SRARP SRP14 SSX1 ST18 STK17B STX3 SULT1C3
TAF9B TBX20 TCAF2 TCP11 TG TLR5 TMEM130 TMEM235 TOMT TOR4A TPM3 TRIM28 TRIP10 TSEN54 TSHB TSPAN19 TSSK4 TTC12 TUBA3E TUBB8 TWIST1 UBA2 UPB1 USP50 VWC2
WFDC9 WNT11 ZBTB6 ZNF285 ZNF471 ZNF593OS ZNF615 ZNF688

Silenced gene: NSUN5
